Organism: Mus musculus
Source: Enrichr library TF Perturbations Followed by Expression
Set type: genes differentially expressed after knockdown, knockout, mutation or overexpression of the named gene
Resource: http://www.ncbi.nlm.nih.gov/geo/

Up-regulated or higher (281):
Ablim1, Add3, Akr1a1, Ankfy1, Ap3d1, Arfgap2, Arfip2, Arhgef18, Arl3, Arl8a, Arpc5l, Atp5f1a, Atp5mc3, Atp5pd, Atp6v0e, Aurkc, B2m, B3gnt5, Bcar3, Bccip, Bcl10, Bcl11a, Blvrb, Btg1, Camp,
Camta2, Capza1, Card10, Ccm2, Ccr6, Cct3, Cct5, Ccz1, Cd200, Cd52, Cd53, Cd72, Cdk5rap1, Chmp7, Clic1, Clk1, Clptm1l, Cnot1, Cnr2, Cntd1, Copa, Cox4i1, Cox5a, Cox6b1, Csde1,
Cst3, Ctsh, Ctss, Cyb5a, Cyba, Cyc1, Cysrt1, Dad1, Cr2, Dennd5a, Dgkz, Dip2b, Dmac1, Dnajb11, Edaradd, Eef1a1, Egln2, Eif3g, Eif3i, Emg1, Ephx1, Eps8l1, Ero1a, Etnk1, Ezr,
Fam193b, Fam32a, Fam50a, Fancl, Fau, Fbxl20, Fcrl1, Fermt3, Flnb, Galnt11, Gbp3, Gga2, Cycs, Gmfg, Gmnn, Gps1, Gucd1, H2az2, H3f3a, Hars1, Hdac1, Helz2, Hhex, Hmgn1, Hnrnpul1,
Iah1, Ifnar1, Il16, Il2rg, Impdh2, Ipo11, Jchain, Kbtbd2, Lad1, Lck, Ldha, Lgals3, Limd2, Lpxn, MARC2, Mdh1, Mdh2, Mical1, Micos10, Mknk2, Mmadhc, Mrpl22, Mrpl23, Mrpl41, Mrps16,
Ms4a1, Mtm1, Mtmr3, Myo9b, Naca, Ndufa1, Ndufa3, Ndufa8, Ndufb9, Ndufc2, Ndufs6, Ndufs7, Nfkbia, Nme2, Nop10, Tec, Nrp2, Ntmt1, Nup210, Oaz1, Id3, Ostc, Pard3b, Pdcd4, Pigf,
Phf5a, Pigq, Pisd, Plcg2, Plekhg2, Pnp, Poldip3, Polr1h, Polr2b, Polr2f, Polr2g, Pomgnt1, Pou2af1, Ppia, Ppib, Ppm1m, Ppp1ca, Ppp2r1a, Prelid1, Prpsap1, Psma3, Psmb3, Psmb4, Psmc2, Psme2,
Psmg3, Tep1, Ptp4a2, Ptprc, Ptprcap, Pxk, R3hdm1, Rac2, Ran, Rasa3, Rbm43, Rfx5, Rgs2, Rhbdf1, Rnf44, Rnmt, Romo1, Rp9, Rpa1, Rpia, Rpl10, Rpl10a, Rpl13a, Rpl14, Rpl17,
Rpl19, Rpl23a, Rpl24, Rpl27, Rpl3, Rpl34, Rpl35, Rpl35a, Rpl36al, Rpl36a, Rpl39, Rpl41, Rpl7, Rpl9, Rpn1, Rps14, Rps15a, Rps18, Rps21, Rps24, Rps27a, Rps29, Rps7, Rps9, Rtca, S100a16,
S100a8, S100a9, Sash3, Sdf2, Sdha, Sdhb, Sec24c, Selenot, Sell, Sem1, Serp1, Sesn1, Sh3bgrl3, Shisa5, Skap2, Slc25a3, Slc35b2, Smim14, Snrnp25, Snrpa, Snrpe, Snrpg, Sorl1, Spcs1, Srp14,
St6gal1, Stap1, Sumo2, Sun2, Swap70, Tfam, Tia1, Timm10, Timm23, Tipin, Tmem234, Tmsb10, Tnip1, Top1, Tor4a, Lcp1, Tpt1, Traf3, Trappc3, Trim33, Trpc4ap, Ube2j2, Uqcrc2, Vps28, Vti1b,
Wasf2, Xist, Zap70, Zcchc7, Zfp318

Down-regulated or lower (212):
Kmt2e Rpl37a Eef1b2 Lrp10 Rpl28 Sipa1 Fbxo38 Arpc3 Klf2 Pcbp1 Zfp36 Gpx1 Nop53 Gripap1 Tmco1 Rps25 Pabpn1 Tuba4a Cotl1 Klf6 Irs2 Mepe H3f3b Cnp Rpl8
Mat2a Timm8b Uqcrb Apoe AHSA2P Gimap1 Unc119b Stt3b Sqstm1 Sla Rpl38 Ctsz Arhgdib Tgfb1 Acp5 Irf4 Serinc3 Pltp Mtx1 Nr1h2 Fth1 Gstp1 Elovl5 Picalm Vasp
Zfp36l1 Rps4x Chchd2 Jun Tmsb4x Gabarap Atp5mc2 Rpl7a Trim25 Selenop Gnas Lat2 Zbtb7a Ldb1 Cct6a Ccr7 Arpc2 Cfl1 Ptma Rps3 Dnajc8 Rps26 Actr2 Rps8 Tnfrsf13c
Rabac1 Rpl11 Anp32b Hspa5 Dtx1 Hsph1 Stk17b Cbx4 Cd74 Ctcf Dusp2 Hspa8 Lsp1 Rgs1 Rpl26 Eif3f Fgd2 Sp100 Pdia3 Uvrag Nrros Stk10 Actb Stat4 Ypel3
Hexa Eef2 Rps11 Myl12a Gimap6 Ctse Rpl23 Ubc Cd79a Tpm4 Sfr1 Rps27 Klf4 Npm1 Coro1a Gnpat Rplp2 Cxcr4 Jund Malat1 Tsc22d3 Rps15 Rpl18 Plaur Plac8
Cd19 Puf60 Fbl Atp5mf Cerk Rack1 Gimap4 Eef1g Pop7 Tma7 Tmppe Zfp36l2 Rpl27a Ppp1r15a Ap1g2 Atf4 Hsp90ab1 Vim Rpl4 Cd37 Cd2 Ccnl1 Sltm Selenow Chmp5
Rpl5 Tra2b Chchd10 Vars1 Itgb7 Akna Cdt1 Zmynd8 Cnn2 Dmac2 Ltb Rps2 Ndufa13 Tnks2 Dnaja1 Dok3 Junb Rhoq Pabpc1 Ppdpf Capns1 Dynll1 Rpsa Gstm4 Rps23
Dnajb1 Ifi209 Spib Rps5 Atxn7l3 Alkbh5 Rplp1 Taf10 Mbnl1 Fam53c Hsp90aa1 Rhob Prdx6 Sub1 Rpl13 Fos Cd83 Nr4a1 Uba52 Actg1 Grk6 Ier2 Rps13 Pcbp2 Snrnp70
Tle5 Ap1m1 Eif1 Egr1 Cytip Rsbn1 Snx20 Bach2 Sirt7 Glipr1 Rps28 Gltp

Set: SRF KO MOUSE GSE7412 CREEDSID GENE 1238
Study: GSE7412
